MGS1331 Murine male age10to12w gastroc v adipose GSE9954
Mus musculus, Enrichr library SysMyo Muscle Gene Sets

Study: GSE9954
Set type: genes differentially expressed in disease samples or models against controls
Resource: http://sys-myo.rhcloud.com/

Up-regulated or higher (195):
Tcea3 Txlnb Ak1 Phtf2 Tcap Dnajc12 1110002E22Rik Asb11 Apobec2 Ampd1 Fgf13 Tlcd4 Lrrc2 Coro6 Fbp2 Actc1 Adss1 Pde4dip Ccng1 Fitm1 Neb Phka1 Agl Rtn2 Mlf1
Casq1 Tnni2 Reep1 Cmya5 Stac3 H19 Actn2 Sh3bgr Tuba8 Slc38a4 Mybpc1 Myot Unc45b Trim54 Myoz1 Eno3 Jsrp1 Ubac1 Trim63 Obscn Cap2 Six1 Mylpf Trdn Tpm2
Pstpip2 Myh4 Tbx15 Prkaa2 Prkcq Myhas Jph1 DUSP13 Sgcg Popdc3 Mapk12 Coq10a Lrrc20 Sel1l3 Scn4b Mypn Epdr1 Tceal7 Cystm1 Capn3 Usp2 Ckmt2 Cacng6 Pgm2 Mylk4
Myh7 Ttn Phkb Hjv Pkia Cfl2 Prkar2a Actn3 Hspb6 Retreg1 Alpk3 Shisa4 Myoz2 Ppp1r27 Tigar Perm1 Got1 Slc25a12 Myl3 Tnnc1 Sms Myh1 Tmem38a Actr3b Mrln
Cand2 Synm Lmod2 Itgb1bp2 Mybpc2 Asb2 Tnnt3 Sh3rf2 Smox Smco1 Cacna2d1 As3mt Mybph Bin1 Rilpl1 Cacna1s Pdlim3 Mef2c Cox7a1 Myf6 Smtnl2 Slc25a4 Ryr1 Mylk2 Sar1b
Myh2 Mb Abcb4 Cox8b Styxl2 Ntmt2 Rbm24 Cd24a Lrrc39 2310040G24Rik Aimp2 Mllt11 Cavin4 2310002L09Rik Ddit4l Nrap Igdcc4 Sypl2 Asb14 Myl2 Ppp1r3c Synpo2l Slc9a2 Dhrs7c Tnnc2
Ldb3 Pgam2 Cacng1 Pfkm Cnksr1 Asb5 Mfn1 Plpp7 Des Smpx Eef1a2 Usp13 Coq8a Prkab2 Gm11716 Ckm Mss51 Hspb3 Pygm Clic5 1700025G04Rik Macrod1 Lbx1 Ociad2 Mllt3
Myadml2 Rragd Pfn2 Klhl41 Atp2a1 Phkg1 Homer1 Vdac1 Thbs4 Tmod4 Myom2 Cox6a2 Pvalb Art1 Srl Plaat1 Rbfox1 Rpl3l Lmod3 Ugp2
